Organism: Homo sapiens
Source: Enrichr library RNAseq Automatic GEO Signatures Human
Set type: genes differentially expressed between conditions of a GEO RNA-seq study

Up-regulated or higher (250):
ABCA1, ABHD8, AC004980.7, AC011043.1, AC093838.4, ACOX1, ADAMTS10, ADGRB2, AEN, AK9, ALPK3, ALS2, AMDHD2, ANKLE2, AOC2, AP4E1, AP5Z1, ARHGAP33, ARID4A, ARVCF, ATAD2B, ATN1, ATOSA, ATOSB, ATXN1L,
ATXN2, BAX, BAZ2A, BICDL1, BP-21264C1.1, BRAP, BTG2, C19orf25, C2CD4C, CACNB1, CALCOCO1, CASTOR3P, CCDC157, CCDC30, CCT6A2P, CCT6A3P, CD68, CDK11A, CDKN1B, CEP43, CEP85L, CFAP43, CFB, CHD2, CIDECP1,
CLCN6, CLDN15, CNKSR1, COLQ, CORO6, CPEB3, CPT1B, CRAMP1, CREBRF, CRIP2, CROCCP2, CUBN, CWC25, DDAH2, DDB2, DNAH7, DNAI4, DRC4, DUSP8, DYRK1B, EMSY, ENO2, EP400P1, EPOR, FAM120C,
FAM13B, FAM193A, FAM194C, FAM227A, FBRS, FBXO38, FDXR, FGF22, FLCN, FOXD4, FTCD, GET4, GGNBP2, GIPR, GLIS2, GPNMB, GTF2H1, HCN3, HDAC10, HDAC5, HOXA4, HOXB3, HOXB4, HSPB1, IKBKG,
IL3RA, ILKAP, INKA2, INPP5D, IP6K2, ITCH, JUP, KANK3, KBTBD12, KCNJ14, KDM6A, KDM6B, KHDC4, KIAA0753, KIF24, KIFC2, KLHL24, LRRC37B, LTO1, LYG1, LYST, MAFG, MAPK8IP2, MGAM, MIGA2,
MLLT11, MOK, MROH6, MYO18B, MYO1H, MZF1, NBPF11, NDOR1, NKTR, NOTCH3, NPIPB15, NPIPB5, NR1D1, OSBP2, OSBPL2, OSTM1, OVGP1, PANK2, PCNT, PDXDC2P, PER3, PEX6, PGK1, PGPEP1, PGS1,
PHF1, PHLDA3, PI4KAP1, PI4KAP2, PIDD1, PILRA, PIP4P1, PLXNB2, PMS2P3, POLH, PPP1R12B, PPP1R13B, PTBP2, PTCH2, QRICH2, RBM14, RENBP, RERE, RFWD3, RFX2, RHBDF1, RIOK3, RMC1, RP11-231C14.4, RP11-288H12.3,
RP11-295P9.13, RP11-419C5.2, RP5-1187M17.10, RP5-994D16.11, RSRP1, SAXO2, SDHAP1, SDHAP2, SEC61A2, SEMA6C, SENP3-EIF4A1, SESN1, SH2B1, SHISA4, SIK3, SIRT7, SLC12A6, SLC26A11, SLC30A1, SLC9A8, SMCR8, SMG1P1, SMG1P2, SMG1P3, SMG1P5,
SORT1, SPATA18, SPEF1, SUZ12P1, SYNGAP1, SYNJ1, TCN2, TDRD7, TEPSIN, TEX14, TMT1A, TNK2, TNS2, TNXB, TOGARAM1, TOX4, TP53INP1, TRAPPC10, TRAPPC14, TRAPPC8, TRMT13, UAP1L1, UBE2H, UBR2, UBR3,
UBR5, UHRF2, ULK1, USP49, WASHC2A, WHAMM, XRN1, YJU2B, YPEL2, YPEL3, ZBTB17, ZBTB40, ZBTB43, ZBTB48, ZFAND2A, ZNF385A, ZNF425, ZNF467, ZNF557, ZNF654, ZNF767P, ZNF8, ZSWIM8, ZSWIM9, ZZEF1

Down-regulated or lower (250):
ABCE1, AKR7A2, ALDH1B1, ALG6, AMOT, ANP32B, APEH, ARF1, ASNS, ATF3, ATIC, ATP5MC1, B9D1, BACC1, BCAT1, BCL2, BEST1, BEX5, BHLHA15, BHLHE40, BZW2, C11orf96, C19orf48P, C1QBP, C2orf78,
CALCB, CAST, CCDC163, CCDC22, CCT5, CDK2AP2, CINP, CKAP4, CKMT1A, CKMT1B, COPZ1, CREB3L2, CT45A10, CTPS1, CXCL8, CYP51A1, DARS2, DDX18, DDX19B, DDX60, DERL3, DFFA, DHRS7, DKC1, DNAJB11,
DNAJB9, DNPEP, DNPH1, DRD5P2, EGR1, EIF3C, EIF4A1, EIF4EBP1, EPRS1, ESD, ESRP1, FABP5, FARSB, FBXO16, FGF21, FH, FICD, FRG2B, FUT1, FUZ, GADD45A, GART, GEM, GLUD1, GMPPA,
GOT1, GPATCH4, GPI, GSS, GSTO1, GZMB, HADH, HAX1, HDDC2, HDLBP, HEATR1, HEY1, HK2, HM13, HMGB1, HMGB3, HMOX1, HNRNPA1, HSD17B4, HSP90B1, HSPA5, HYOU1, IARS1, ID3, IL32,
IMPDH2, IPO5, JMJD4, KCNJ8, LAP3, LARS1, LAS1L, LDHA, LIG3, LRRFIP1, LSM2, MAK16, MANF, MAP3K6, MAP7D3, MOCOS, MPI, MRPL12, MRPL17, MRPL3, MRPL30, MTCH2, MTHFD1, MTHFD1L, MTHFD2,
MYDGF, MYO1D, NAMPT, NANS, NDUFAF3, NDUFV1, NFKBIA, NGF, NLN, NME2, NOC3L, NPM1, NT5DC1, NUCLEOLIN, NUMBL, ORC3, OSTC, OSTN, PARM1, PDCD11, PDIA4, PDIA6, PDP1, PFKP, PGM1,
PGM3, PHB1, PLPP5, PLS3, PMAIP1, PNP, POGK, POLD2, POLR1E, POLR3B, POPDC3, PPA2, PPIB, PPIF, PRDX6, PREB, PRKAG1, PRPS2, PSAT1, PSIP1, PTGS2, PTX3, PUM3, PVR, PYGL,
RAB39B, RAN, RNASEH2A, RNF43, ROCK1P1, ROS1, RPL12, RPL22L1, RPP40, RPS2P5, RRM2, RSL1D1, S100A11, SC5D, SDF2L1, SEC13, SEC24D, SEC61A1, SEC61B, SELENOK, SELENOS, SEPTIN11, SERP1, SF3B6, SFXN4,
SHMT2, SLIRP, SNAI2, SNU13, SPX, SRD5A3, SRI, SRM, SRP19, SRP72, SRPRA, SRPRB, SSBP1, SSR1, SSR2, SSR3, SSR4, SUCLG2, SULF1, SUMF2, TAF9B, TAP2, TCAF1, TFB1M, TIMP1,
TIMP3, TJP2, TLX1, TMEM214, TMX4, TNC, TNFRSF9, TPI1, TRAP1, TRIM5, TSEN15, TUBA1B, TUBB, TXN, TXNDC5, UAP1, UBE2J1, UQCRC2, VKORC1, VSIR, WDR3, XBP1, YARS1, YBX3, ZNF697

Gene set: Evip2 Expression-Based Phenotyping Predict GSE141963 1
Study: GSE141963
